LY-320135
Homo sapiens, Enrichr library LINCS L1000 Chem Pert Consensus Sigs

Set type: genes differentially expressed after treatment with a drug or compound
Resource: https://maayanlab.cloud/sigcom-lincs/#/Download

Up-regulated or higher (240):
TMPRSS4, MRPS16, EFNA1, FUBP1, DNAAF5, SLC27A3, POPDC3, GSTT1, ID2, MLLT11, ICMT, CTTN, PGGHG, DCAF16, OLFM1, LGR5, CRYBG1, IFITM1, ANGPT1, ABCC5, SKAP2, PCSK2, POLG2, DAPK1, CCR7,
DENND2D, MCF2L, PNN, ACD, CTSD, SEMA4C, RPA3, DNAJC6, VWF, PCSK1, PECR, KLHL21, ZNF586, TSPAN12, MGP, MOAP1, GNA13, AGRN, GADD45A, ZMYM2, PI3, ZMYND8, PPARGC1A, GGA1, NCAPD3,
HHEX, LYN, GALC, INAVA, ERP29, LMO3, ATP5IF1, HLF, ELP5, NPIPB3, POLR2L, EIF2AK1, GPX3, IFI44L, STX16, TYMS, BLVRB, MLEC, SVIL, KYNU, CRIP2, FYN, DHFR, ENC1, EPHA4,
SMYD2, SENP6, BAHCC1, IGSF3, NASP, ARHGDIB, PDE8A, NUP210, RHOBTB3, MFGE8, MMP7, PROM1, SSBP2, UCP2, CLDN4, FOXC1, FAIM, UBR7, SCGN, PACSIN2, SLC35E2B, CLC, ACYP1, SELL, CCNB1IP1,
LCN2, UBR4, MRE11, AKR1C3, AGR2, CCNB1, MIOS, NAV2, PCLAF, NRCAM, CFI, NMNAT2, CP, PHACTR4, DDT, NR2F1, STS, SULT1A2, HEBP1, S100P, NFIB, PTDSS1, BEX1, PI4KA, CYB561,
RREB1, CDKN3, SPEN, C7, TUBA4A, NPDC1, RXRA, DPP8, CDK5RAP3, SLC37A4, USP14, SULT1A1, SLC25A6, ARHGAP45, VCL, BST2, CDC25B, PEG10, PPP1R13B, BCAM, GGCT, TFAP2A, CASP10, ADAT1, FBXO7,
OBSL1, RERE, HP, MEF2C, METRN, NOTCH1, TENT5A, S100A4, YME1L1, CHL1, FRZB, PTK2B, ID4, ASPM, TMC6, ICAM2, CAB39, CNPY3, LGALS3BP, CEBPB, TMEM126B, FKBP9, NID2, MPZL2, ELF1,
FUS, RRM2, TARBP1, DLC1, SYNE2, ATP1A1, CD58, TCF7, EFNB2, FCGBP, RAD54B, MCM5, FKBP1B, TCTA, VAMP1, ASCL1, ADGRF5, DMAC2L, ST6GAL1, IL13RA2, NEDD9, PLCXD1, HMBS, HBD, ABHD11,
OXA1L, KDR, TIMM9, GSTZ1, IFI44, LAMB1, SERPINB3, POLR1D, SLC35A3, HDAC1, NFE2, LIPG, COL18A1, FAR2, HIP1, ID1, SCG2, ANO10, GUCY1B1, HOXB6, RHOB, XK, PLVAP, HEY1, ZC2HC1A,
COG7, MYLK, RRS1, HACD3, BAX, CEP57, IFIT1, HLA-DQA1, ZWINT, CXCL1, MYH10, ERBB3, PROX1, STX1A, RSRP1

Down-regulated or lower (247):
ABCF1, ADAM12, ADIRF, ADO, ADRB2, AGTR1, AIDA, AK4, ALCAM, ANXA5, ARMCX1, ASPN, ATG101, ATP2B1, ATP6V1D, AXL, BATF3, BLNK, BNIP3, BTG2, BTG3, C2CD5, CA2, CAPN2, CASP2,
CAV2, CCDC91, CD70, CD83, CDK14, CDK2AP2, CEACAM6, CES1, CFD, CHIC2, CHN2, CHRDL1, CILP, CLEC11A, CLEC3B, CLIC4, CNN3, COCH, COL4A5, COL4A6, COLEC12, CRISPLD2, CSRP1, CST3, CST7,
CSTA, CTSK, CTSZ, CYBB, CYP1B1, CYP4B1, DAB2, DAXX, DCN, DERA, DNAJA2, DNAJC15, DPM1, DPT, DRAM1, DSTN, DUSP5, E2F2, ECM2, EGFL6, EGR3, EMP3, ETNK1, EZR, FABP6,
FADS3, FBLN1, FBXL12, FHL1, FLT3, FOS, FOSL1, FZD1, FZD2, GAS1, GAS6, GAS7, GATM, GCNT1, GFPT2, GLUD1, GNA11, GNG12, GOLT1B, GPM6B, GPNMB, GPX1, GREM1, GSTA1, GSTP1,
GZMB, HBEGF, HBS1L, HDDC2, HERPUD1, HMGCR, HMGCS1, HMGCS2, HNMT, HNRNPL, HPGD, IKZF1, IL32, INSIG1, INTS13, ISG20, ITFG1, JCHAIN, KIF5C, KLF4, KRAS, KRT13, LDLR, LMO4, LOXL2,
LPAR1, MAGEB2, MAOA, MARCKS, MBOAT7, MCL1, MEX3C, MICB, MME, MSMO1, MT1X, MT3, MTCL1, MXRA7, MYCL, MYOF, NAV3, NBL1, NDN, NETO2, NGDN, NKG7, NOVA1, NR4A1, NT5E,
NTRK2, NTS, NUTF2, NXN, NXT2, OGFRL1, OGN, OLFML3, P2RY14, PAK1, PDE10A, PDGFC, PDLIM4, PENK, PFKFB3, PGC, PIP, PLAAT3, PLEKHA5, PLOD2, PRAME, PRELID3B, PRKACB, PSMD10, PTGDS,
PTGER3, PTGER4, PTPRD, PTS, RAB32, RAPGEFL1, RASSF2, RBKS, RCAN1, RELB, RGCC, RPF1, RUBCNL, RUVBL1, SCGB1A1, SEPHS1, SERPINA1, SERPINH1, SFRP1, SGK1, SH3BGRL, SHISAL1, SIAH1, SLC16A1, SLC25A14,
SLC31A2, SLIT2, SMCO4, SMYD3, SPINK1, SPRR3, SQLE, SRGN, STC2, STIMATE, STK39, STRAP, SUV39H1, TBL1XR1, TCEAL9, TCL1B, TFF1, TGFBI, TGFBR3, TIAM1, TIMM22, TIPARP, TMEM165, TMEM255A, TMPRSS2,
TNFAIP6, TP53BP2, TPSAB1, TPSB2, TRH, TRIB3, TSPYL5, TUBB6, TWF1, UAP1, UBE2J1, UCHL1, UPK1A, UTP11, VBP1, VCAM1, VCAN, WNT5B, WSB2, XYLT1, ZBTB18, ZEB2
